GRB2
Homo sapiens, Harmonizome dataset CM4AI KOLF21J CRISPRi Gene Perturbation Atlas

growth factor receptor-bound protein 2. The protein encoded by this gene binds the epidermal growth factor receptor and contains one SH2 domain and two SH3 domains. Its two SH3 domains direct complex formation with proline-rich regions of other proteins, and its SH2 domain binds tyrosine phosphorylated sequences. This gene is similar to the Sem5 gene of C.elegans, which is involved in the signal transduction pathway. Two alternatively spliced transcript variants encoding different isoforms have been found for this gene. [provided by RefSeq, Jul 2008] (NCBI Entrez Gene Database, 2885)

Set type: gene perturbation
Association: gene-gene perturbation associations by differential expression of gene A following perturbation of gene B
Measurement: gene expression by RNA-seq

Increased expression (228):
CRYGB, PLCXD3, PCDHB10, CCDC13, EMP1, MPPED1, TEKT5, GDF6, C8G, ANKRD31, SPINK6, POPDC2, GUCY2F, IFITM10, OXTR, LEP, SNTN, PKP1, PDYN, TMEM196, B4GALNT2, FOXG1, STRC, SEPTIN12, DUSP29,
DNAI3, NPM2, SFTPD, GPR26, KCNJ9, CSTL1, FAM221B, TAL2, OR10A6, BLK, OSGIN1, GARIN4, FNDC11, CELF6, NPPC, C20orf204, CD8B2, LOC124901449, PRDM13, BMP5, MRC1, SPHK1, CFAP54, IL18R1, NWD2,
SPEGNB, MISP, GUCY2D, RPL3L, TDRD9, FSCN2, LRRC10B, CX3CR1, DEPP1, RIMBP3C, SLC5A7, CLEC12A, ZNF726, CCR3, GTSF1, ALG10B, AVPR1B, BEND2, SHC4, ADGRG7, PRG4, PARVG, LY6K, TSPAN8, KRT80,
FCMR, WNT16, PAPOLB, FOXC1, FOXI2, EXOC3L1, EXOC3L4, NAPSA, UPK3A, PLVAP, TBX20, BCAP29, DYNLT4, TMEM229A, CAPN14, PTPRQ, SEPTIN14, TRIM60, FAM43B, MEDAG, LOC124909439, PTP4A1, HAPLN2, C1QL3, SAG,
CHI3L2, SUPT20HL1, SIGLEC15, RGS13, SPHKAP, NR5A1, FNDC8, CTSW, PRTN3, OR5B2, GBA3, NCR3, CTRB1, CASS4, PLGLB2, LY6G6D, HSD17B13, PDCD1LG2, P2RX3, C2CD4D, KLK15, ENTPD2, HUS1B, APOC4, NPBWR1,
DNAJB13, SLC52A1, WFDC1, HLA-DQA1, KCNV1, TPSG1, AQP3, CEL, NUTM2B, MT1M, ITGAX, PTCH2, OTP, CDCP2, FKBP1C, IRX5, SERPINC1, SYT5, CLNK, ZNF404, OR52N1, NEUROD4, SPATA31A6, CHST5, CHRDL2,
TAS2R46, TAS2R43, RSAD2, RTN4RL1, RBFOX2, ST18, POU4F2, BTBD16, CITED1, NPR3, MPZL3, ATP5F1A, ADAMTS17, BICD1, FHIP2A, SPATA18, PAGR1, GPHRA, SERPINE1, JAM2, ADAMTS9, BRF1, SKP2, AKAP9, NVL,
GTPBP3, PCDH9, ATG9B, RUMY3, SV2B, SOWAHD, BBS5, APBB3, PROK2, PNPLA4, AGBL3, ATP2B1, MMP17, PPP1R3E, LAGE3, UNC79, CLU, LANCL3, PADI4, TMEM248, SMIM38, HNRNPH1, SLC25A17, DNM2, GTF2I,
USP53, DCP1A, PCNX1, H2AC13, GOLGA3, TLL2, KCTD1, CTTNBP2, ANO5, VPS41, SLC13A3, RAMAC, ORMDL2, ZSWIM8, PPHLN1, ZNF649, NPIPB2, TGFBR3L, TTN, SPACA6, FCHO1, CBLN1, PRPF38B, HTATSF1, SLC4A9,
CNTN3, KCNJ14, DIAPH3

Decreased expression (109):
ILDR2 C9orf43 KIF19 FBXO43 ZEB1 ITIH4 RAI2 S100A2 TNFSF13 OLIG1 UPK1A LCN15 ZBTB47 TMEM236 OPN1SW GLRA1 CCL5 MPZL2 SP140 DGAT1 DGCR6 PITPNM3 C1QTNF2 ARSI AKAP3
CLCN1 ZGLP1 LIPH NR4A3 ALX4 TNFSF13B SGCG GRIN3A CACNA1I CA10 SUV39H1 H3-3B BACC1 IL6ST-DT FAM50B CORO1A RDH5 TFAP4 ABHD14A CRIP3 HHLA1 SAT1 SNRPG SBSPON DCLK3
CC2D2B TSLIG3C TFF3 CCDC152 FN1 CEP83 SCARF1 GRIK2 TLCD3A CNTNAP3 RBM4B ZNF383 DHFR ANKRD10 RAB37 TMEM150B TFAP2C SYNDIG1L SNX14 TMEM106C SAR1A VSTM2B KIRREL2 TRIM14 WWC3
KCND1 SNAP91 SMAP2 STK25 ISOC2 MIX23 VMP1 SLC13A4 MATK C14orf119 DCAKD MATN3 NBPF14 RPL21 BTG3 KHDC1 COPS5 NCALD SMIM3 ZNF641 TTLL11 ZNF562 CBLL1 COLGALT1 HECTD1
IQGAP3 LRFN3 GMNN MITD1 NELL2 XPNPEP3 LHFPL3 DPM1 CKS1B
